# BRD-U82589721_-666_MCF7_6.0_h_10.0_um

Organism: Homo sapiens
Source: Harmonizome dataset LINCS L1000 CMAP Signatures of Differentially Expressed Genes for Small Molecules
Set type: small molecule perturbation
Association: gene-small molecule associations by differential expression of gene following small molecule perturbation
Measurement: gene expression by L1000 assay

Increased expression (64):
1060P11.3, ALB, ALDH6A1, ALDOB, CALD1, CASP1, CD74, CLEC2B, COL4A5, DEFA4, DPP4, DPYD, EREG, FCGBP, FLNA, FOSB, FUT1, GAL, GANAB, GATA3, GJA1, H1-2, H2AC6, H2BC12, H2BC12L,
H2BC21, H2BC4, H2BC5, H2BC6, H2BC7, H2BC8, H2BC9, H3C10, HLA-B, HLA-C, HLA-G, IGFBP5, ITGB7, KCNJ2, KLF6, LAMP1, LAPTM4B, MME, MVP, NELL2, NFKBIA, NT5E, NUCB1, OPTN, PBX3,
PCK1, PRTN3, PRUNE2, PYCARD, RGCC, SFRP1, TDO2, THBS1, TMEM158, TNFAIP3, TPP1, TRD, TRDV3, TWIST1

Decreased expression (82):
- ABHD2 (abhydrolase domain containing 2, acylglycerol lipase)
- AGPAT5 (1-acylglycerol-3-phosphate O-acyltransferase 5)
- ALDH1A1 (aldehyde dehydrogenase 1 family member A1)
- AQP3 (aquaporin 3 (Gill blood group))
- ATP6V0E1 (ATPase H+ transporting V0 subunit e1)
- AURKA (aurora kinase A)
- CCNA2 (cyclin A2)
- CDKN3 (cyclin dependent kinase inhibitor 3)
- CEBPA (CCAAT enhancer binding protein alpha)
- CEP15 (centrosomal protein 15)
- CTSH (cathepsin H)
- CXCL12 (C-X-C motif chemokine ligand 12)
- DACH1 (dachshund family transcription factor 1)
- DCK (deoxycytidine kinase)
- DCPH1 (damage control phosphatase 1)
- DLGAP5 (DLG associated protein 5)
- DNAJB1 (DnaJ heat shock protein family (Hsp40) member B1)
- EIF4E (eukaryotic translation initiation factor 4E)
- EIF5 (eukaryotic translation initiation factor 5)
- EIF5A (eukaryotic translation initiation factor 5A)
- ELK3 (ETS transcription factor ELK3)
- EXOSC8 (exosome component 8)
- G3BP1 (G3BP stress granule assembly factor 1)
- GINS1 (GINS complex subunit 1)
- GMFB (glia maturation factor beta)
- GPRC5A (G protein-coupled receptor class C group 5 member A)
- GPX3 (glutathione peroxidase 3)
- GRSF1 (G-rich RNA sequence binding factor 1)
- GRWD1 (glutamate rich WD repeat containing 1)
- H4C3 (H4 clustered histone 3)
- HMGCS1 (3-hydroxy-3-methylglutaryl-CoA synthase 1)
- HPGD (15-hydroxyprostaglandin dehydrogenase)
- HSPB8 (heat shock protein family B (small) member 8)
- INPP4B (inositol polyphosphate-4-phosphatase type II B)
- KRT15 (keratin 15)
- LBR (lamin B receptor)
- LMO2 (LIM domain only 2)
- LSM6 (LSM6 homolog, U6 small nuclear RNA and mRNA degradation associated)
- MNAT1 (MNAT1 component of CDK activating kinase)
- MORC4 (MORC family CW-type zinc finger 4)
- MREG (melanoregulin)
- NUDT6 (nudix hydrolase 6)
- ODC1 (ornithine decarboxylase 1)
- OSGEPL1 (O-sialoglycoprotein endopeptidase like 1)
- PARP2 (poly(ADP-ribose) polymerase 2)
- PCNA (proliferating cell nuclear antigen)
- PDGFA (platelet derived growth factor subunit A)
- PEX3 (peroxisomal biogenesis factor 3)
- POLE2 (DNA polymerase epsilon 2, accessory subunit)
- PSMC6 (proteasome 26S subunit, ATPase 6)
- PTGDS (prostaglandin D2 synthase)
- QKI (QKI, KH domain containing RNA binding)
- RAD51C (RAD51 paralog C)
- RAE1 (ribonucleic acid export 1)
- RFC3 (replication factor C subunit 3)
- RFC4 (replication factor C subunit 4)
- RGS13 (regulator of G protein signaling 13)
- RPL37A (ribosomal protein L37a)
- RPS11 (ribosomal protein S11)
- RXYLT1 (ribitol xylosyltransferase 1)
- SACS (sacsin molecular chaperone)
- SFN (stratifin)
- SMAGP (small cell adhesion glycoprotein)
- SNX11 (sorting nexin 11)
- SPARC (secreted protein acidic and cysteine rich)
- SPDL1 (spindle apparatus coiled-coil protein 1)
- SRSF3 (serine and arginine rich splicing factor 3)
- SRSF7 (serine and arginine rich splicing factor 7)
- TBP (TATA-box binding protein)
- TEX10 (testis expressed 10)
- TIPIN (TIMELESS interacting protein)
- TLE1 (TLE family member 1, transcriptional corepressor)
- TM4SF1 (transmembrane 4 L six family member 1)
- TRIM16 (tripartite motif containing 16)
- TSPAN13 (tetraspanin 13)
- TUBA4A (tubulin alpha 4a)
- TYMS (thymidylate synthetase)
- UGDH (UDP-glucose 6-dehydrogenase)
- USP22 (ubiquitin specific peptidase 22)
- VRK1 (VRK serine/threonine kinase 1)
- ZMYM2 (zinc finger MYM-type containing 2)
- ZWILCH (zwilch kinetochore protein)
